Organism: Homo sapiens
Source: Harmonizome dataset LINCS L1000 CMAP Signatures of Differentially Expressed Genes for Small Molecules
Set type: small molecule perturbation
Association: gene-small molecule associations by differential expression of gene following small molecule perturbation
Measurement: gene expression by L1000 assay

Increased expression (29):
1060P11.3 AKR1B10 ARNT2 CAV1 CD93 CDC42 CHAC1 CHMP4A CNN3 FADS1 FGFR2 FKBP4 FN1 GJA1 H1-0 HAPLN1 IGFBP5 JAG1 LOC100505650 PDE4B PSAT1 SCGB1D2 SERINC5 SERPINB9 SLC35F2
SRGN SUSD4 TFPI2 TMEM47

Decreased expression (13):
CHL1, CD59, EIF1AY, MARCKS, CLU, PAICS, SELENOP, PLEKHB1, LAPTM4B, ME1, ZIC1, BEX3, PFN2

Set: BRD-K65093687_-666_A375_6.0_h_10.0_um
